Organism: Mus musculus
Source: KEA3, kinase perturbations GEO library
Content: genes that change after a single kinase is perturbed (GEO study)

Genes (261):
Eif4a2, Ifi211, Plaat3, Cox7a2, Bnip3, Retnla, Echdc1, Idh3g, Atp5pd, Mup7, Mrps18c, Acss2, Agmo, Prdx3, Atp5f1b, LOC100048552, Gm12191, Ndufb5, Adig, Ndufb4, Aldh1a7, Sqor, Trf, Amy1, Rps3a1,
Hnmt, Mrpl39, Art3, Cmbl, Ifi27, Ndufv2, Mdh1, Eci1, Hspe1, Cyp2e1, Tkt, Cycs, Atp5f1a, Ybx3, Gm10221, Phyh, Rpl32, Etfb, Cdo1, Ldha, Cox4i1, Maob, Asns, Hibadh, Atp5f1e,
Thrsp, Eif4ebp1, Adipoq, Ndufb10, Tspo, Gatd3a, AY036118, Thbd, Cox5b, Fh1, Inmt, Ndufs2, Uqcrc2, Agt, Eci3, Trappc6b, Sik2, Ndufc2, Enpep, Gnai1, Ppa1, LOC630855, Ghr, Glb1l2, Ndufa9,
Prxl2a, Irs1, Slc25a5, Hsd11b1, Cox6c, Penk, Retn, Eef1a1, Pon3, Scara5, Ndufv3, LOC100503721, Pxmp2, Pygb, Mogat1, Cept1, Ly6a, Ginm1, Atp5f1c, Mdh2, Agpat2, Atp5me, Ech1, Mknk2, Glul,
Sdhb, Pyurf, Cox8b, LOC100048884, Ndufa3, Fasn, Lrrc58, Mrps21, Ndufa12, Ndufb9, Derl1, Ddt, Ephx2, Mgst1, Ppp1r3b, Mccc1, Adhfe1, Pdha1, Immp1l, Aldh6a1, Cox6a1, Nop10, Ifi27l2a, Cox6b1, Pck1,
Ndufs3, Acp5, Uqcr11, Mup10, Bag1, Csad, Tma7, Wfdc18, Mrps16, Hspd1, Ndufa7, Chpt1, Crisp1, Sdha, Atp5mk, Pdhb, Cyb5a, Ndufb6, Acaca, Dpt, Mgst3, Fdx1, Heph, Mtln, Rbp4,
Gvin1, Phgdh, Sod1, Sult1a1, Me1, Rps24, H2-Q10, Ndufa2, Ca5b, Cox8a, Hibch, Scd1, Pde3b, Rnase4, Idh3b, Gsn, Sfxn1, Ndufs1, Chchd10, Pigp, Atp5pf, Akr1b7, Coxfa4, Atp5pb, Suclg1,
Ccdc80, Scp2, Ndufa1, Aco2, Naca, Uqcrh, Chchd2, Gstp1, Apoo, Ndufb8, Lpin1, Rps7, Slc25a1, Atp5mf, Acly, Uqcrb, Ndufc1, Rpl34, Acad11, Pnp, Ca3, Rpl7a, Pparg, Cat, S100a1,
Pygl, Dnajc15, Uba52, Arxes2, Cfd, Timm8b, Pcx, Gm13363, Ivd, Sh3bgrl, Rps27rt, Gm4076, Atp5po, Higd1c, Abca8a, Pgrmc1, Acat1, Adh1, Atp5mc3, Rgcc, Ogn, Etfa, Acadsb, Uqcrfs1, Rplp1,
Elovl6, Cdkn2c, Echs1, Apcdd1, Chst1, Anapc13, C1qbp, Hadh, Mpc2, Ces1d, Mpc1, Ppp1r1a, Gstt1, Fnta, Tmt1a, Gsta3, Polr2l, Acadm, Fcna, Ces1f, Atp5mj, Ndufa6, Srebf1, Ndufa13, Ndufa5,
Cyp2f2, Adrb3, Gsta4, Gbe1, Hsd17b10, Fmo1, Rpl36a, Ndufs7, Ndufb11, Cyc1, Gpx3

Set: KSR2 KNOCKOUT MOUSE GSE17923 SAMPLE 2043
